BRD-K09951645_dabrafenib_HEPG2_24_h_0.04_um
Homo sapiens, Harmonizome dataset LINCS L1000 CMAP Signatures of Differentially Expressed Genes for Small Molecules

Set type: small molecule perturbation
Association: gene-small molecule associations by differential expression of gene following small molecule perturbation
Measurement: gene expression by L1000 assay

Increased expression (132):
1060P11.3, AAK1, ABCB1, ABCC4, ADGRF5, ADIRF, ADO, AGRN, AHR, ANXA3, APOBEC3B, AREG, ARHGAP29, BID, BTG3, CAVIN1, CCN1, CCN2, CCR7, CD58, CD59, CDA, CFLAR, CLTB, COL10A1,
CST3, CTSB, DKK1, DNAJC6, DOCK9, DUSP5, DUSP6, EGR1, EGR2, EGR3, ELK3, ENG, EREG, EVI2A, F2RL1, FAM171A1, FHL2, FOLR1, FOSL1, FSCN1, GLRX, GLS, GPX1, GRB10, GSN,
HAPLN1, HBEGF, HIPK2, HMGA1, HTATIP2, IER3, IFI44, IFI44L, IGFBP4, INPP1, ISG15, ITGAV, JMJD1C, KRT18, KRT19, KRT7, LAMB3, LDHB, LGALS8, LIF, LMNA, MBNL1, MCL1, MEIS1, MICAL2,
MT1E, MT1F, MT1G, MT1H, MT1M, MVP, MYOF, NOS3, NRP1, NT5E, OAS1, OAS2, PHLDA1, PHLDA2, PKM, POSTN, PRNP, PRSS2, PRSS3, PTER, RASGRP3, RGS5, RHOF, RNASE1, RNF128,
RPS6KA2, S100A11, S100A13, S100A2, S100A6, SDC4, SERPINE1, SH3BGRL3, SHC1, SLC20A1, SLC35F2, SLC5A3, SOX4, SPATS2L, SQOR, SRGN, TFPI, TGFBR2, TGM2, THBD, THBS1, TIMP1, TLR4, TM4SF1, TOMM34,
UBR4, VAMP8, VCAN, VGLL4, VNN1, WT1, WWTR1

Decreased expression (79):
- HP (haptoglobin)
- TF (transferrin)
- FADS2 (fatty acid desaturase 2)
- PTP4A1 (protein tyrosine phosphatase 4A1)
- FABP1 (fatty acid binding protein 1)
- FASN (fatty acid synthase)
- NEDD9 (neural precursor cell expressed, developmentally down-regulated 9)
- HSPA2 (heat shock protein family A (Hsp70) member 2)
- TM7SF2 (transmembrane 7 superfamily member 2)
- LGR5 (leucine rich repeat containing G protein-coupled receptor 5)
- CLU (clusterin)
- GYG2 (glycogenin 2)
- TLE1 (TLE family member 1, transcriptional corepressor)
- PENK (proenkephalin)
- CD99 (CD99 molecule (Xg blood group))
- HBB (hemoglobin subunit beta)
- IMPA2 (inositol monophosphatase 2)
- ABCB6 (ATP binding cassette subfamily B member 6 (LAN blood group))
- SQLE (squalene epoxidase)
- IDH1 (isocitrate dehydrogenase (NADP(+)) 1)
- SLC39A8 (solute carrier family 39 member 8)
- GDPD5 (glycerophosphodiester phosphodiesterase domain containing 5)
- GPC3 (glypican 3)
- STRA13
- CEBPA (CCAAT enhancer binding protein alpha)
- ST6GAL1 (ST6 beta-galactoside alpha-2,6-sialyltransferase 1)
- IDI1 (isopentenyl-diphosphate delta isomerase 1)
- WNT5A (Wnt family member 5A)
- APOC2 (apolipoprotein C2)
- ATP2A3 (ATPase sarcoplasmic/endoplasmic reticulum Ca2+ transporting 3)
- HMGCS1 (3-hydroxy-3-methylglutaryl-CoA synthase 1)
- CYP51A1 (cytochrome P450 family 51 subfamily A member 1)
- FDFT1 (farnesyl-diphosphate farnesyltransferase 1)
- ACAT2 (acetyl-CoA acetyltransferase 2)
- FZD5 (frizzled class receptor 5)
- HILPDA (hypoxia inducible lipid droplet associated)
- GALNT3 (polypeptide N-acetylgalactosaminyltransferase 3)
- KANK1 (KN motif and ankyrin repeat domains 1)
- GSE1 (Gse1 coiled-coil protein)
- FGG (fibrinogen gamma chain)
- PCSK1 (proprotein convertase subtilisin/kexin type 1)
- CA12 (carbonic anhydrase 12)
- RARRES2 (retinoic acid receptor responder 2)
- OLFM1 (olfactomedin 1)
- FGFR3 (fibroblast growth factor receptor 3)
- FADS1 (fatty acid desaturase 1)
- ELP1 (elongator acetyltransferase complex subunit 1)
- NFKBIA (NFKB inhibitor alpha)
- TCTN1 (tectonic family member 1)
- SCD (stearoyl-CoA desaturase)
- CDO1 (cysteine dioxygenase type 1)
- C1R (complement C1r)
- MSMO1 (methylsterol monooxygenase 1)
- HMOX1 (heme oxygenase 1)
- ITIH3 (inter-alpha-trypsin inhibitor heavy chain 3)
- CCNA2 (cyclin A2)
- CHEK2 (checkpoint kinase 2)
- SPC25 (SPC25 component of NDC80 kinetochore complex)
- SLC25A1 (solute carrier family 25 member 1)
- CAV1 (caveolin 1)
- LYZ (lysozyme)
- ENO2 (enolase 2)
- C1S (complement C1s)
- FBN2 (fibrillin 2)
- SLC47A1 (solute carrier family 47 member 1)
- TFAP2A (transcription factor AP-2 alpha)
- IGFBP5 (insulin like growth factor binding protein 5)
- CDH1 (cadherin 1)
- GATM (glycine amidinotransferase)
- PLPP3 (phospholipid phosphatase 3)
- C5 (complement C5)
- ID4 (inhibitor of DNA binding 4)
- GLUL (glutamate-ammonia ligase)
- CYB5A (cytochrome b5 type A)
- LSS (lanosterol synthase)
- TMEM97 (transmembrane protein 97)
- ROBO1 (roundabout guidance receptor 1)
- REG3A (regenerating family member 3 alpha)
- SERPINF1 (serpin family F member 1)
